Piclamilast-17 mg/kg in CMC-Rat-Liver-1d
Rattus norvegicus, Enrichr library DrugMatrix

Set type: genes differentially expressed in rat or human cells and tissues after a compound
Resource: https://ntp.niehs.nih.gov/drugmatrix/

Up-regulated or higher (280):
Cdc50a, Acsl1, Opa1, Csad, Sdc2, Prdx1, HSD3B, Me1, Fabp1, Slc6a13, Btg2, Ppp1r3c, Lamp2, LOC498277, Nedd4, Havcr1, Dhtkd1, Tcp1, Aldh6a1, Stmp1, Cycs, Apoa2, Araf, Psma1, Adamts1,
Sult1a1, Serpina3n, Eci3, Atp5f1c, Rbm8a, Arf4, Cyp4f6, Cpb2, H1f0, Slc27a2, Asgr1, Slc38a3, Tmed10, Egr1, Atf3, Nr1h4, Psma4, Tmed9, Lgals8, Ap2m1, Gstm1, Pdk4, Ugdh, Ier2, Tspan31,
Crem, Akap4, Pigr, Upb1, Ccdc47, LOC302085, Rnasek, Eif2s2, Osbpl9, Rps20, Sc5d, Kank1, Npm1, Ephx2, Fos, Cd53, Kctd6, Slc25a25, Rapgef4, Atad1, Gbe1, Enpep, Cdc42, Itih3, Mgat4b,
C3, Acp2, Slco1a1, Tacr1, Lrpprc, Rps8, Rfc1, Cxcl12, Gc, Fgfr2, Tmbim6, Pts, Ctsl, Zfp36l1, Crot, Fth1, Ergic1, Akr7a3, Cp, Pc, Gucy1b2, Mtpn, Rab11b, Cxcl1, Vtn,
Slc22a18, Cavin3, Ebp, Alb, Ctsc, LOC120101643, Pyroxd2, Uqcrc2, Cisd1, C2, Marchf6, Ccl6, Jun, Fgb, Snx5, Plg, Nnt, Tmem150a, Cyp1a2, Orm1, Isyna1, Lcat, Insig2, Bach1, Aox1,
Nfib, Klf6, Ube2b, Slco2b1, Shfl, Optn, Serpina3m, Ces1c, Uqcrh, Pdia5, Tmem176a, Clcn1, F5, Smpdl3a, Tent2, Agl, Cdh17, Rpl29, Cept1, Enpp3, Mat1a, Cd302, C4bpa, Acsl4, Cltc,
Sub1, Ssr3, Tcp11l2, Gsta2, Degs1, Pnrc1, LOC685548, Rpl6, Olr59, Rpl39, Icam1, Hmgcs1, C4bpb, Slc10a1, Cast, Abcc2, Rnase4, Os9, G6pc1, Serpina10, Aadat, Zfp36, Pemt, Dnase1l3, Kynu,
Ca3, Abcb11, Otc, Acta2, Clu, Rbm39, Atosa, Smad5, Gk, Tpsb2, Tmem97, Eif5, Canx, Osgin1, Secisbp2l, Lcn2, C9, Nsdhl, SULT1C1, Serping1, Selenoi, Emc3, Spcs3, Slc2a2, Dstn,
Pmvk, Bzw1, Decr1, Unc5a, Txnip, Hal, Ugt2b15, Apcs, Msmo1, Lypla1, RGD1565889, Pianp, Rhoa, Ang, UGT1A6, Atp6ap2, Ugp2, Hand1, Ywhag, Cyp2c6, Hao2, Pgrmc1, Il1a, Slc19a2, Cpeb4,
Lipc, Adi1, Nfe2l2, Ephx1, Nr0b2, Vmp1, Slc38a2, Cfi, Cyp2a2, Kmo, Cth, Cpq, Cox5a, Fetub, Rraga, Cyp2c11, Stradb, Hp, Ndufa3, G6pd, Sypl1, F10, Sft2d2, Rdh16, Tpt1,
Reep6, Tat, Idi1, Isca2, Klkb1, A2m, Anpep, Fah, Cyp51, Cdh1, Pck1, Gsap, Junb, Srd5a2, Slc6a18, Slc7a9, Atp5f1a, Acox1, Id2, Gars1, Agxt2, Lyplal1, Prkd3, Slc39a4, Map2k5,
Fabp7, Cr1l, Srsf5, Clpx, Gadd45a

Down-regulated or lower (320):
Abcc6, Acaa2, Acadm, Acy1, Adh1c, Adora3, Adprs, Auh, Agpat2, Ahcy, Akr1a1, Akr1c14, Akr1d1, Akt1, Alas2, Aldh3a2, Amfr, Anapc11, Anp32e, Apoa1, Apoc1, Apoe, Atp5f1d, Atp5mc1, Atp5mc3,
Atp5po, Atp6v0b, Azgp1, Baat, Banf1, Bcap31, Bckdhb, Bkgd, Bola1, Bola3, Bri3, Bsg, C10h5orf15, C13h1orf115, C18h18orf32, C1h19orf12, C1qbp, C1qc, Camk1, Capn15, Cbs, Cela1, Chchd3, Chst10, Churc1,
Ciapin1, Cldn3, Clk4, Cmbl, Comt, Cope, Cops9, Copz1, Cox7b, Creg1, Creld2, Ctdsp1, Cxxc5, Cyb5a, Cyp2c22, Cyp2e1, Cyp7a1, Dapk1, Dcxr, Dgat2, Dlc1, Dnajc15, Dnpep, Dohh, Dus1l,
Dynll2, Ebpl, Eef1b2, Eef2, Egfr, Ei24, Eif4a1, Esd, Ethe1, Faap24, Fads1, Fahd2a, Fasn, Fmc1, Ftcd, Furin, G0s2, Gadd45gip1, Gamt, Gchfr, Gclc, Gjb1, Glod5, Gls2, Glul,
Glyatl2, Gmppa, Gnmt, Grhpr, Grpel1, Gsta3, Guk1, Hebp1, Hnrnpm, Hrg, Hsd17b6, Hspa5, Hspa8, Hspe1, Ibsp, Inhbe, Itih4, Ivd, Kcna2, Kcne2, Kdelr2, Pnp, Lamtor1, Lamtor2, Ldha,
Ldhal1, Lman1, LOC100125365, Lrpap1, Macrod1, Macroh2a1, Mal2, Manf, Mbl1, Mcee, Mgst1, Micos10, Mif, Mmp2, Mogs, Mpnd, Mpst, Mrfap1, Mrpl15, Mrpl16, Mrpl28, Mrpl52, Mrpl53, Mrps24, Mrps33,
Mrps5, Mrps7, Msrb1, Mst1, Mtarc1, Mxd4, Naxd, Ndufaf8, Ndufb10, Ndufb11, Ndufb5, Ndufb8, Ndufs7, Ndufv2, Ninj1, Nlgn2, Nme2, Nme3, Nptxr, Nr1h3, Nrep, Nubp1, Oaf, Pacc1, Pah,
Pbld1, Pdia3, Pdia4, Pecr, Perp, Pex5, Pfdn1, Pfdn5, Pgam1, Pgk1, Phb2, Phlda3, Phpt1, Pitrm1, Pkdcc, Pklr, Plbd2, Polg2, Pop5, Popdc2, Ppa1, Prdx4, Prelid1, Prl3a1, Prodh1,
Prodh2, Prph, Psma5, Psma6, Psmb10, Psmb3, Psmb7, Psmd2, Psme1, Psme2, Pttg1ip, Puf60, Pxmp2, Rab5if, Rack1, Raly, Ran, Rarres2, Rbis, Rbp1, Rcl1, Rdh7, Rexo2, RGD1309362, RGD1564906,
RGD1565157, Rnaset2, Rnf130, Rnf7, Rnls, Rpl10, Rpl10a, Rpl12, Rpl23, Rpl32, Rps10, Rps11, Rps15, Rps17, Rps19, Rps3a, Rps6, Rpsa, Samm50, Sccpdh, Scn4a, Sdf4, Sdhb, Sdhd, Selenbp1,
Selenof, Selenop, Selenow, Sephs2, Serp1, Serpina11, Serpina3c, Serpind1, Shmt2, Slc22a1, Slc25a10, Smim14, Snrnp25, Snw1, Snx3, Sod1, Spp2, Sptbn1, Srd5a1, Srm, Ssna1, Ssr2, Ssx2ip, Stac3, Stard10,
Stmn1, Suclg1, Sult1e1, Sult2a1, Tbca, Tfam, Thap3, Timm10, Timm23, Tmed2, Tmed7, Tmem134, Tmem14c, Tmem183a, Tmem205, Tmem223, Tmem256, Tmem53, Tmpo, Tmt1a, Tnfrsf9, Tprg1l, Tram1, Trim28, Trir,
Tsc22d1, Tsku, Tst, Tubb4b, Tubb5, Txn1, Txndc15, Tyrobp, Ubl3, Ubl4a, Urah, Use1, Uso1, Vdac3, Vegfa, Vkorc1, Vps51, Wfdc2, Wsb2, Zfand6
